Set: LJP006 HME1 24H-torin-1-0.37
Species: Homo sapiens
Database: Enrichr library LINCS L1000 Chem Pert
Set type: genes differentially expressed after treatment with a drug or compound
Resource: https://clue.io/

Up-regulated or higher (136):
- EIF4B (eukaryotic translation initiation factor 4B)
- RFTN1 (raftlin, lipid raft linker 1)
- CXCL2 (C-X-C motif chemokine ligand 2)
- CAMLG (calcium modulating ligand)
- SAT1 (spermidine/spermine N1-acetyltransferase 1)
- FMOD (fibromodulin)
- MXRA5 (matrix remodeling associated 5)
- GPX4 (glutathione peroxidase 4)
- ANXA1 (annexin A1)
- SLC35E2B (solute carrier family 35 member E2B)
- CTSB (cathepsin B)
- ST6GALNAC2 (ST6 N-acetylgalactosaminide alpha-2,6-sialyltransferase 2)
- ABCG1 (ATP binding cassette subfamily G member 1)
- NUPR1 (nuclear protein 1, transcriptional regulator)
- FXR1 (FMR1 autosomal homolog 1)
- SST (somatostatin)
- THBS1 (thrombospondin 1)
- NPC1 (NPC intracellular cholesterol transporter 1)
- NUAK1 (NUAK family kinase 1)
- TGFB1I1 (transforming growth factor beta 1 induced transcript 1)
- EIF3F (eukaryotic translation initiation factor 3 subunit F)
- EIF2D (eukaryotic translation initiation factor 2D)
- LYST (lysosomal trafficking regulator)
- EIF3G (eukaryotic translation initiation factor 3 subunit G)
- NR4A2 (nuclear receptor subfamily 4 group A member 2)
- ABCA1 (ATP binding cassette subfamily A member 1)
- VAT1 (vesicle amine transport 1)
- ANK3 (ankyrin 3)
- SOD2 (superoxide dismutase 2)
- PGLS (6-phosphogluconolactonase)
- TPM1 (tropomyosin 1)
- ITGAV (integrin subunit alpha V)
- EIF3H (eukaryotic translation initiation factor 3 subunit H)
- SQSTM1 (sequestosome 1)
- INPP4B (inositol polyphosphate-4-phosphatase type II B)
- MYC (MYC proto-oncogene, bHLH transcription factor)
- IGF2BP2 (insulin like growth factor 2 mRNA binding protein 2)
- BNIP3L (BCL2 interacting protein 3 like)
- SNHG32 (small nucleolar RNA host gene 32)
- CD24 (CD24 molecule)
- AMIGO2 (adhesion molecule with Ig like domain 2)
- ACKR3 (atypical chemokine receptor 3)
- MXI1 (MAX interactor 1, dimerization protein)
- ABCC3 (ATP binding cassette subfamily C member 3)
- NPIPB3 (nuclear pore complex interacting protein family member B3)
- AREG (amphiregulin)
- ECHDC2 (enoyl-CoA hydratase domain containing 2)
- LAMP2 (lysosome associated membrane protein 2)
- GOLGA8A (golgin A8 family member A)
- INHBA (inhibin subunit beta A)
- CBLB (Cbl proto-oncogene B)
- LXN (latexin)
- JAG1 (jagged canonical Notch ligand 1)
- EGFR (epidermal growth factor receptor)
- RPL36 (ribosomal protein L36)
- ZC2HC1A (zinc finger C2HC-type containing 1A)
- HIVEP2 (HIVEP zinc finger 2)
- CTSK (cathepsin K)
- MAF (MAF bZIP transcription factor)
- IGBP1 (immunoglobulin binding protein 1)
- ETHE1 (ETHE1 persulfide dioxygenase)
- MFGE8 (milk fat globule EGF and factor V/VIII domain containing)
- IDS (iduronate 2-sulfatase)
- CTSH (cathepsin H)
- CCNB1IP1 (cyclin B1 interacting protein 1)
- ATP1B1 (ATPase Na+/K+ transporting subunit beta 1)
- TNPO1 (transportin 1)
- IMPDH2 (inosine monophosphate dehydrogenase 2)
- EIF3E (eukaryotic translation initiation factor 3 subunit E)
- DUSP4 (dual specificity phosphatase 4)
- RPL26 (ribosomal protein L26)
- LITAF (lipopolysaccharide induced TNF factor)
- SOX4 (SRY-box transcription factor 4)
- GREM1 (gremlin 1, DAN family BMP antagonist)
- RARRES2 (retinoic acid receptor responder 2)
- TOMM20 (translocase of outer mitochondrial membrane 20)
- LAMC2 (laminin subunit gamma 2)
- IFITM1 (interferon induced transmembrane protein 1)
- LETMD1 (LETM1 domain containing 1)
- MAN2B1 (mannosidase alpha class 2B member 1)
- IFITM3 (interferon induced transmembrane protein 3)
- TPP1 (tripeptidyl peptidase 1)
- IRS2 (insulin receptor substrate 2)
- IGF1R (insulin like growth factor 1 receptor)
- FZD5 (frizzled class receptor 5)
- POLR1D (RNA polymerase I and III subunit D)
- SRRM2 (serine/arginine repetitive matrix 2)
- CXCL8 (C-X-C motif chemokine ligand 8)
- LAMA3 (laminin subunit alpha 3)
- ATP2B1 (ATPase plasma membrane Ca2+ transporting 1)
- IL1B (interleukin 1 beta)
- GULP1 (GULP PTB domain containing engulfment adaptor 1)
- CHI3L1 (chitinase 3 like 1)
- TBCA (tubulin folding cofactor A)
- BTF3 (basic transcription factor 3)
- ZNF277 (zinc finger protein 277)
- HBP1 (HMG-box transcription factor 1)
- PAPSS2 (3'-phosphoadenosine 5'-phosphosulfate synthase 2)
- RGCC (regulator of cell cycle)
- IRS1 (insulin receptor substrate 1)
- NOP53 (NOP53 ribosome biogenesis factor)
- TRAF5 (TNF receptor associated factor 5)
- LTBP1 (latent transforming growth factor beta binding protein 1)
- CEMIP (cell migration inducing hyaluronidase 1)
- CD55 (CD55 molecule (Cromer blood group))
- RNASET2 (ribonuclease T2)
- HDAC9 (histone deacetylase 9)
- SLC25A6 (solute carrier family 25 member 6)
- IFITM2 (interferon induced transmembrane protein 2)
- MMP1 (matrix metallopeptidase 1)
- DNAJB2 (DnaJ heat shock protein family (Hsp40) member B2)
- TWIST1 (twist family bHLH transcription factor 1)
- MME (membrane metalloendopeptidase)
- GARRE1 (granule associated Rac and RHOG effector 1)
- RNMT (RNA guanine-7 methyltransferase)
- RIOK3 (RIO kinase 3)
- SPG11 (SPG11 vesicle trafficking associated, spatacsin)
- PTPN2 (protein tyrosine phosphatase non-receptor type 2)
- NAMPT (nicotinamide phosphoribosyltransferase)
- PTPRK (protein tyrosine phosphatase receptor type K)
- HMGA2 (high mobility group AT-hook 2)
- CIRBP (cold inducible RNA binding protein)
- CNPPD1 (cyclin Pas1/PHO80 domain containing 1)
- STK26 (serine/threonine kinase 26)
- BTG1 (BTG anti-proliferation factor 1)
- GRN (granulin precursor)
- RSL1D1 (ribosomal L1 domain containing 1)
- KRT17 (keratin 17)
- MICAL2 (microtubule associated monooxygenase, calponin and LIM domain containing 2)
- SPAG9 (sperm associated antigen 9)
- ZNF91 (zinc finger protein 91)
- TIMP2 (TIMP metallopeptidase inhibitor 2)
- ANXA4 (annexin A4)
- EIF3L (eukaryotic translation initiation factor 3 subunit L)
- ENC1 (ectodermal-neural cortex 1)
- RPL22 (ribosomal protein L22)

Down-regulated or lower (168):
ABHD10 ACAT2 ADI1 AKAP7 ANP32E ASF1B ASPM ATAD2 AURKA BAG3 BARD1 BIRC5 BORA BUB1 CCL19 CCNA2 CCNB2 CCNF CDC20 CDC25A CDC6 CDCA3 CDCA8 CDK1 CDK2
CDKN3 CEACAM5 CENPA CENPE CENPF CENPU CEP55 CHEK2 CHORDC1 CIT CKAP2 CKS1B CKS2 CNN3 CSRP2 CXCL9 CYCS CYP51A1 DBF4 DDIT4 DEPDC1 DHCR24 DHCR7 DLGAP5 DTL
EBP EIF4E EMP2 ENO1 ESPL1 EXO1 EZH2 FANCI FEN1 FGFR3 FOXM1 GATA3 GINS1 GINS2 GINS3 GTSE1 H2AX HACD3 HAT1 HJURP HMGCS1 HMMR HSPA14 HSPA1A HSPA6
HSPH1 IDI1 IGL INSIG1 JCHAIN KIF11 KIF15 KIF18A KIF18B KIF20A KIF23 KIF4A KPNA2 KRT13 KRT15 LDLR LTF MAD2L1 MALL MB MCM10 MCM5 MELK MKI67 MSMO1
MTHFD2 MUC4 MYBL2 MYCBP NCAPG NCAPG2 NCAPH NDC80 NEIL3 NEK2 NET1 NUSAP1 PARP2 PBK PCLAF PCNA PDIA4 PHGDH PLK1 POLA2 POLE2 PPP1R3C PRC1 PRKCB PTTG1
RACGAP1 RAD51AP1 RFC3 RFC5 RGS2 RHOB RMI1 RRM1 RRM2 RTN1 SAR1B SCD SCML1 SDF2L1 SHCBP1 SKP2 SMC2 SMC4 SPAG5 SPC25 SPP1 SPTSSA SQLE SUV39H1 TACC3
TIMELESS TK1 TMPO TOP2A TPX2 TRIP13 TSPAN13 TSPAN8 TTK TUBG1 UAP1 UBE2C UBE2S UCHL1 USP13 VRK1 YKT6 ZWINT
